Set: TNKS
Species: Homo sapiens
Database: Enrichr library LINCS L1000 CRISPR KO Consensus Sigs
Set type: genes differentially expressed after knockdown, knockout, mutation or overexpression of the named gene
Resource: https://maayanlab.cloud/sigcom-lincs/#/Download

Up-regulated or higher (244):
ADAMDEC1, ADCY1, ADIRF, AKR1B1, AKR1C3, ALOX5, ANXA3, ANXA4, APOB, APOBEC3G, APOC1, ARNT2, ATP2B2, AZU1, BASP1, BEX1, BMP4, BPI, BTG3, C3, C3AR1, CA2, CAMP, CAPG, CASP10,
CAV1, CCK, CCL2, CCL4, CCL8, CCP110, CCR2, CD38, CD40, CD46, CD74, CD86, CDCP1, CEACAM1, CEACAM6, CEACAM8, CFB, CHAC1, CHI3L1, CHST15, CITED2, CKS1B, CLC, CLEC5A, CLGN,
CNN3, COL4A5, CPA3, CPB1, CRISP3, CSF1, CSF2RB, CTBP2, CTSG, CTSH, CXCL10, CXCL11, CXCL9, CYBB, CYBRD1, CYP1B1, DDIT3, DEFA4, DNAJA3, EAF2, EIF5A, ELANE, ELOVL5, EMP3, ENTPD1,
EPX, ERBB4, EREG, ESR1, EVI2A, EXT1, FBLN1, FCGR2B, FIS1, FKBP4, FN1, FRZB, FST, FTH1, G0S2, GAD1, GBP1, GIMAP4, GJA1, GMPR, GPNMB, GPR65, GPRC5B, GPX1, GRB7,
HERPUD1, HHEX, HK1, HK2, HLA-DMB, HLA-DQA1, HOXB2, HTRA1, IDO1, INSIG2, IPO13, IRS2, ITGAE, ITGAM, JCHAIN, KAZN, KCTD14, KRT19, LGALS2, LPAR6, LRIG1, LRRC17, LST1, LTF, LXN,
LYPD1, MBOAT7, MCTP1, MEIS1, MEIS2, MGAM, MICAL2, MINPP1, MMP11, MMP8, MNDA, MPO, MS4A3, MT1E, MUC16, MYH10, MYOF, NAV3, NCF4, NDFIP1, NDUFB8, NEFH, NFE2, NLRP2, NPY,
NTS, NUPR1, NVL, NXN, OLFM4, ORC1, PBX1, PDE4A, PDGFC, PER3, PFKM, PLA2G4A, PLAAT3, PLAAT4, PLEKHM1, PLIN2, PLK2, PLOD2, PPP1R3C, PRG2, PRKAR2B, PRKCI, PRTN3, PTGER3, PYCARD,
RALB, RARRES2, RCBTB2, RESF1, RIN2, RNASE1, RNASE2, RNASE3, RPS6KA5, RTN3, S100A4, SAMSN1, SCD, SCGB1D2, SCGB2A1, SCPEP1, SERPINA1, SH3BGRL, SIRPA, SLC16A1, SLC26A2, SLC2A3, SLC2A5, SLC30A1, SLC38A1,
SLC38A2, SLC7A7, SLC7A8, SLFN12, SLPI, SNAP25, SNX10, SNX5, SOD2, SOX17, SRGN, SST, ST18, ST6GAL1, STX3, STXBP2, STXBP6, SUPV3L1, TBC1D9, TES, TGFB1, TGM2, TMBIM1, TMEM126B, TMEM158,
TMEM165, TNFSF10, TNNT1, TPD52, TPSAB1, TPSB2, TST, VEGFA, VTCN1, WASHC4, WBP1L, WFDC2, WSB1, WT1, WTAP, XCL1, ZFPM2, ZNF395, ZNF423

Down-regulated or lower (245):
ZMAT3, PCDH9, KRT6B, TCAF1, LMCD1, WDTC1, PTGES, SCEL, SOSTDC1, PLA2G2A, ISLR, TUBB, DSC3, SPRED2, ITGBL1, DMD, MLF1, CAPZB, NRN1, CSK, BCHE, SPRY4, SLC1A1, SFTPC, U2AF1,
KRT14, DSG1, DNAJC7, HOPX, CAPNS1, KLF4, PRPF19, SPRY2, PTPN2, LPP, MEOX2, MAN1A1, FHL1, DSP, RET, DSG3, CCL18, NSMF, TMEM204, LY6D, LOXL1, PPIC, ATP5F1E, ARHGEF10, KLK13,
HEY1, GMDS, SLC25A6, ATP5F1D, RFTN1, TUBB2B, THBS4, CPT1A, EMP2, S100A10, XPO7, AKIRIN1, RBBP4, PPP2R2B, AGR2, LPIN1, GSTZ1, AQP3, IGFBP6, GLDC, FKBP10, CRK, TRPS1, CARMIL1, SPINK5,
MAGEA12, CDC25B, TRIM16, PPARG, SERPINB4, NID1, DKK1, COPS7A, MAGEA1, FLT3, HMGCS1, SLURP1, STAT3, KCNN2, CLN5, IGFBP2, ENGASE, RELN, DLST, SMARCD2, RBPMS, RHOC, PTPN13, PLCB1, S100A2,
SOBP, CHL1, HOXC6, SERPINB6, PTCH1, ELOVL4, BAX, CD1E, ADAMTS3, ERG28, METRN, NEBL, BCL3, RAD23B, INHBA, LAMA2, RAB25, ABCB1, MGP, GYPC, CCDC22, TYRP1, CXCL6, ALDH1A3, TFPI,
PCCA, AMACR, CXCL5, EMILIN1, SPRR1B, SPRR2B, RASA4, FBXO11, ID4, FGFBP1, GPHN, LAMA4, SERPINB3, PIGP, ABCG1, KRT6A, COL9A3, GNAI1, GLTP, PRF1, PRKCA, SPATA2L, LYPD3, SERPINB5, CD99,
GPR87, PDLIM2, AKR1B10, PLIN3, HSP90AA1, TARBP1, TMEM100, CLTB, FABP7, STK17A, PFN1, S100A7, HOXC10, LZTFL1, HDAC1, GAL, UBXN7, MCOLN1, MARCKSL1, TCF7, UBE2G2, TRIM29, ADAMTS1, ASCL1, FGFR3,
ADA, PCOLCE2, HSPB1, KLF6, KRT13, KRT16, RAMP1, KRT1, DST, MCL1, TXNIP, RHCG, PRKD1, GSTA4, IVL, TFF3, RCAN1, GALNT11, NPR3, MUC5B, ACOX2, SATB2, CEACAM5, SDC2, ENOX1,
TIMM17B, ENO1, CNR1, CDH2, GNAS, SRPX, PRMT1, SLC25A1, MAP7, SSBP2, ANXA6, SCRG1, SPINK2, DZIP1, TFF1, SCAMP1, ACTB, SPRR3, ARHGEF40, ZNF185, TRAPPC3, TNFAIP3, F12, CPEB1, BPHL,
CASP7, KLF9, RPH3AL, UBE2S, TWF2, PFKL, TAGLN2, PRR5L, DIO2, GAP43, IMPA2, SPRR1A, RPL36AL, ATP8A1, CLIC3, NES, KCNJ15, PCSK1, PCSK1N, SRPX2
